Liver RNA M2 Module (Blue) PMID26900923
Mus musculus, Enrichr library HDSigDB Mouse 2021

Study: PMID:26900923
Set type: gene signatures collected for Huntington's disease research
Resource: https://www.hdinhd.org/

Genes (561):
Plcb4, Fam217b, Gpr137b, Tnrc18, Kcnk6, Notch3, Dab2, B4galt4, Zbtb46, Erbb2, Spata6, Nexn, Plpp1, Itpripl2, Prr5l, Zfta, Klf4, Arhgap33, Ets2, Nxn, Clec4g, Gpr4, Ntn4, Dll4, Jam2,
Pcdhgb2, Usp54, Shroom4, Asb4, Nrp2, Erg, Rgs7bp, Ubap2l, Tgfb1, Actr3b, Podxl, Fcgr2b, Npr1, Ptgis, Wscd1, Nrarp, Rab6b, Ptch2, Tspan7, Disc1, Ppp1r12b, Tmem88, Tamalin, Cdh4, Trim35,
Plxna1, Ncstn, Cdc42ep2, Pcdhga10, Hdgfl3, Egfl7, Ark2c, Stab2, Pcdhgc3, Pcdh12, Emilin1, Zswim6, Maf, Col4a4, Rnf157, Wnt2, Adgrl4, Gab2, Tns3, Angpt2, Fem1c, Man1c1, Itga6, Pcdhgb4, Tnfaip1,
Pgm5, Tmem47, Mex3b, Plppr5, Ggta1, Fam167b, Bcl2l11, Stox2, Flt4, Smpdl3a, Peg13, Rgmb, Gnb4, Atp2b4, Hspa12b, Tead4, Ston1, Lama1, Far1, Sh3tc1, Pla2r1, Gpihbp1, Bmp6, Ttll7, Tcf4,
Shisa9, Rasal2, Cd38, Dpysl3, Dok4, Dip2b, Fat4, Plxdc1, Cd55, Tmod3, Dchs1, Pygb, Chst2, Fyn, Esam, Grap, Slc25a24, Jcad, Bmp10, Dach1, Pear1, Tcaf2, Enpp6, Rspo3, Kdr,
Hgf, Slc26a2, Wnt9b, Colec10, Adamts1, Sspn, F8, Paqr8, Sh2b3, Nav1, Rab31, Ramp2, Vopp1, C1qtnf1, Tshz3, Jdp2, Hdac4, Dubr, Shank3, Thbd, Chst7, Clic4, Clec1a, Bace2, Fam171a2,
Mrc1, Fbn1, Timp3, Parvb, Mef2a, Mfng, Tacc1, Afap1l1, Cnr2, Cd93, Micall2, Map4k5, Man2b1, Fbxl18, Rcan3, Nol4l, Prkx, Pde1c, Hic1, Icam2, Arap3, Tbc1d1, Ksr1, Nhsl2, Col4a1,
Arhgef10, Sgk1, Gja1, Prickle1, Npl, Filip1, Pde2a, Ada, Mmrn2, Cdr2l, Frmd4a, Mlxip, Efnb2, Pcdh17, Itprip, Kif26a, Unc5a, Cdh13, Pcdhb20, Bend4, Ptpn14, Btbd3, Sema6d, Igsf23, Tpm4,
Vangl2, Snx12, Tmppe, Abcc4, Lrrc8b, Acer2, Mtmr6, Armcx1, Sncaip, Heg1, Ripor1, Lama4, Fbxo10, Usp12, Agpat4, P3h2, Vav3, Pacs1, Lrrc8c, Slc43a3, Alpk2, Csgalnact1, Ets1, Hspg2, Col4a2,
Gja5, Tfpi, Oit3, Rapgef3, Layn, Sema6a, Pmp22, Calcrl, Prrg1, Ctbp2, Plxna4, Chmp4c, Dsel, Dock9, Ankfy1, App, Fabp4, Lmcd1, Plekhg1, Slc9a9, Rps6ka2, Wls, Lpcat1, She, Dab2ip,
Samd5, Ldhb, Phactr2, Agtrap, Ttc28, Cbfa2t3, Wasf2, Arhgef17, Klf2, Cyth3, Cdh5, Dnase1l3, Crim1, Lrrk2, Serinc3, Zeb2, Fam117b, Lbh, Lix1l, Synrg, Ccnd2, Adgrg1, Tmcc3, Trpc3, Pde10a,
Kcnb1, Rnf150, Sh3tc2, Nes, Ncoa7, Cyyr1, Plagl2, Itpkb, Tspan2, Anxa3, Nynrin, Pdzd2, Kcnj15, Fam43a, Ica1, Arhgap31, Nup214, Notch1, Abl1, Ephb4, Cldn5, Lrrc32, Kank3, Mansc1, Kit,
Lama5, Hmcn1, Adgrg6, Spats2l, Col17a1, Cyp4b1, Ccdc80, Slc27a6, Tnrc6c, Hivep3, Pcdhga4, Aqp1, Kif3c, Plxnc1, Tmem132e, Gls, Sema3f, Pde3a, Tgfbr3, Il6st, Akt3, Cntfr, Ppm1l, Dusp7, Cerk,
Igsf3, Tal1, Cemip2, Fscn1, Enpep, Mcam, Notch4, Slc7a1, Gatm, Tln1, Fam171a1, Dse, Tjp1, Pcdhga6, Klhl6, Rasgrf2, Arhgef15, Plvap, Myo1c, Myzap, Gimap3, Glg1, Tor1aip1, Npr3, Lhfpl2,
Rps6ka3, Olfm1, Plau, Lrat, Parp8, Tlcd3a, Lamb2, Uprt, Numb, Cmtm3, Plcl1, Fbxl7, Myo7a, Dysf, Adgrg3, Srgap1, Ncoa3, Adgra2, Sox18, Ushbp1, Add3, Vsir, F2r, Nid1, Rcn1,
Hdac7, Ehd3, Pcdhgb6, Etv3, Amotl1, Cdc14a, Septin8, Tox2, Fmnl2, Tlr4, Arrb1, Rasip1, Ampd3, Fgd5, Tpbgl, Mef2c, Pde7b, Stard8, Slc36a4, Tinagl1, Bcl2, Tmcc2, Pabpc4l, Gata4, Map3k3,
Ccdc88c, Gpatch2l, Kcnq1, Adam12, Gimap8, Prickle2, Zbtb4, Tmem65, Tspan18, Pcdhga3, Maml3, Stab1, Rab27a, Rgs5, Stxbp1, Asah2, Mertk, Ptafr, Tmem106a, Ackr5, Marcksl1, Dusp4, Slc43a2, Tbxa2r, Peak1,
Cyb5d1, Esrrb, Dip2a, Ddr2, Anxa11, Ccrl2, Flt1, Phactr1, Pecam1, Rapgef5, Msrb3, Pcdhgb1, Ush1g, Cav2, Epb41l2, Skil, Inhbb, Ppp1r16b, Myct1, Cnrip1, Pcdhga1, Bmp2, Eng, Sema4c, Elk3,
Meis2, Pcdhb19, Klf7, Pcdhga5, Vipr1, Hecw2, Capn5, Itgb3, Tanc1, Chst14, Prex2, Nos3, Znfx1, Vwf, Mecom, Fam124a, Hid1, Fmnl3, Gimap4, Tie1, Dennd2c, Hpse, Prkcq, Ptprb, Gata2,
Nova2, Chst15, Cttnbp2nl, Nod2, Tbx2, B3gnt3, Kctd10, Slc9a1, St6galnac3, Ccn4, Plekhb2, Srgn, Gmpr, Cplane1, Deup1, Hk1, Heph, Rgl1, Paqr4, Pard3b, Ltbp4, Ripply3, Myof, Ralgds, Eif5a2,
Gimap6, Tek, Rtl8a, Mylip, Col13a1, Btnl9, Dennd5a, Sgcb, Itga9, Clec14a, Ppfia2, Zeb1, Robo4, Rasgrp3, Nbea, Cd300lg, Grb10, Sh3rf1, Gipc3, Bcl6b, Pcdhga7, Fat1, Arhgap23, Pxdn, Adam19,
Klhl4, Plxnd1, Actn4, Cavin2, Ednrb, Trim56, Akap12, Ldb2, Sox7, Mllt10, Vash1, Lrrk1, Prkch, Adamts12, Tmem204, Rbfox3, Gramd1b, Fam174b, Etv1, Tiam1, Ankrd29, Ddah2, Limch1, Hspa12a, Gucy1a2,
Armcx6, Sipa1, Emcn, Adgrf5, Mtss2, Gfod1, Inpp5a, Prcp, Coro2b, Abhd2, Maml2
